MGS984 Murine age9wk heart angiotensin 2 treated 7days v WT GSE59437
Mus musculus, Enrichr library SysMyo Muscle Gene Sets

Study: GSE59437
Set type: genes differentially expressed in disease samples or models against controls
Resource: http://sys-myo.rhcloud.com/

Down-regulated or lower (111):
- 1700023F02Rik (RIKEN cDNA 1700023F02 gene)
- 2310016G11Rik (RIKEN cDNA 2310016G11 gene)
- 3110009E18Rik (RIKEN cDNA 3110009E18 gene)
- 4931429L15Rik (RIKEN cDNA 4931429L15 gene)
- A530016L24Rik (RIKEN cDNA A530016L24 gene)
- Afg1l (AFG1 like ATPase)
- Amy1 (amylase 1, salivary)
- Angptl3 (angiopoietin-like 3)
- Ano10 (anoctamin 10)
- Apbb1 (amyloid beta precursor protein binding family B member 1)
- Aplp1 (amyloid beta precursor like protein 1)
- Arl4d (ADP-ribosylation factor-like 4D)
- Aym1 (activator of yeast meiotic promoters 1)
- Bambi-ps1 (BMP and activin membrane-bound inhibitor, pseudogene (Xenopus laevis))
- BC025446
- Camp (cathelicidin antimicrobial peptide)
- Ccl24 (C-C motif chemokine ligand 24)
- Cd9 (CD9 antigen)
- Cenpq (centromere protein Q)
- Ces1d (carboxylesterase 1D)
- Cfap68 (cilia and flagella associated protein 68)
- Clec3b (C-type lectin domain family 3, member b)
- Cmtm8 (CKLF-like MARVEL transmembrane domain containing 8)
- Coq7 (demethyl-Q 7)
- Cpt2 (carnitine palmitoyltransferase 2)
- Creg1 (cellular repressor of E1A-stimulated genes 1)
- Cst9 (cystatin 9)
- Ctns (cystinosis, nephropathic)
- Ddt (D-dopachrome tautomerase)
- Dele1 (DAP3 binding cell death enhancer 1)
- Dglucy (D-glutamate cyclase)
- Ech1 (enoyl coenzyme A hydratase 1, peroxisomal)
- Efnb3 (ephrin B3)
- Egflam (EGF-like, fibronectin type III and laminin G domains)
- Emg1 (EMG1 N1-specific pseudouridine methyltransferase)
- Ephx1 (epoxide hydrolase 1, microsomal)
- Esrra (estrogen related receptor, alpha)
- Etfa (electron transferring flavoprotein, alpha polypeptide)
- Fam98b (family with sequence similarity 98, member B)
- Fbp2 (fructose bisphosphatase 2)
- Fcna (ficolin A)
- Fkbp4 (FK506 binding protein 4)
- Fndc5 (fibronectin type III domain containing 5)
- Gsdmc4 (gasdermin C4)
- Gsn (gelsolin)
- Gsta3 (glutathione S-transferase, alpha 3)
- Gstk1 (glutathione S-transferase kappa 1)
- Gstm1 (glutathione S-transferase, mu 1)
- Gstm7 (glutathione S-transferase, mu 7)
- Gstt1 (glutathione S-transferase, theta 1)
- Gzmm (granzyme M (lymphocyte met-ase 1))
- Hdlbp (high density lipoprotein (HDL) binding protein)
- Hpf1 (histone PARylation factor 1)
- Hrc (histidine rich calcium binding protein)
- Ift81 (intraflagellar transport 81)
- Igf2os (insulin-like growth factor 2, opposite strand)
- Kbtbd13 (kelch repeat and BTB (POZ) domain containing 13)
- Kcnv2 (potassium channel, subfamily V, member 2)
- Kiz (kizuna centrosomal protein)
- Klhdc1 (kelch domain containing 1)
- Krt8 (keratin 8)
- Ldhd (lactate dehydrogenase D)
- Lgals2 (lectin, galactose-binding, soluble 2)
- Lrtm1 (leucine-rich repeats and transmembrane domains 1)
- Maob (monoamine oxidase B)
- Mcpt4 (mast cell protease 4)
- Mettl23 (methyltransferase like 23)
- Miox (myo-inositol oxygenase)
- Mmaa (methylmalonic aciduria (cobalamin deficiency) type A)
- Mpl (Mpl proto-oncogene, thrombopoietin receptor)
- Mrpl14 (mitochondrial ribosomal protein L14)
- Mrpl45 (mitochondrial ribosomal protein L45)
- Msln (mesothelin)
- Ngp (neutrophilic granule protein)
- Npy (neuropeptide Y)
- Orc5 (origin recognition complex, subunit 5)
- Oxld1 (oxidoreductase like domain containing 1)
- Pcca (propionyl-Coenzyme A carboxylase, alpha polypeptide)
- Pcp4 (Purkinje cell protein 4)
- Pdp2 (pyruvate dehydrogenase phosphatase catalytic subunit 2)
- Penk (preproenkephalin)
- Pfkfb1 (6-phosphofructo-2-kinase/fructose-2,6-biphosphatase 1)
- Pink1 (PTEN induced putative kinase 1)
- Pllp (plasma membrane proteolipid)
- Psmg1 (proteasome (prosome, macropain) assembly chaperone 1)
- Pttg1 (pituitary tumor-transforming gene 1)
- Pxmp2 (peroxisomal membrane protein 2)
- Rasl2-9 (RAS-like, family 2, locus 9)
- Retnla (resistin like alpha)
- Rnls (renalase, FAD-dependent amine oxidase)
- Rpl3l (ribosomal protein L3-like)
- Sar1b (secretion associated Ras related GTPase 1B)
- Sdhc (succinate dehydrogenase complex, subunit C, integral membrane protein)
- Slc25a29 (solute carrier family 25 (mitochondrial carrier, palmitoylcarnitine transporter), member 29)
- Slc7a1 (solute carrier family 7 (cationic amino acid transporter, y+ system), member 1)
- Socs1 (suppressor of cytokine signaling 1)
- Sox18 (SRY (sex determining region Y)-box 18)
- Spring1 (SREBF pathway regulator in golgi 1)
- Stx11 (syntaxin 11)
- Suclg2 (succinate-Coenzyme A ligase, GDP-forming, beta subunit)
- Tbc1d10c (TBC1 domain family, member 10c)
- Tmcc2 (transmembrane and coiled-coil domains 2)
- Tmco1 (transmembrane and coiled-coil domains 1)
- Tnni3k (TNNI3 interacting kinase)
- Ttc32 (tetratricopeptide repeat domain 32)
- Ttll1 (tubulin tyrosine ligase-like 1)
- Tyw3 (tRNA-yW synthesizing protein 3 homolog (S. cerevisiae))
- Ubxn2a (UBX domain protein 2A)
- Vit (vitrin)
- Vrk3 (vaccinia related kinase 3)
- Zfp691 (zinc finger protein 691)
